Gene list: GSE57871 11 V 12 VORINOSTAT HUMAN (part 1 of 2)
Species: Homo sapiens
Database: Enrichr library RummaGEO DrugPerturbations 2025
Study: GSE57871
Set type: genes differentially expressed after treatment with a drug or compound
Resource: https://rummageo.com/

Up-regulated or higher (1555):
A4GALT, AAGAB, AAMDC, AASS, ABAT, ABCA5, ABCB1, ABCB6, ABCB9, ABCC10, ABCD1, ABCD3, ABCG2, ABHD17A, ABHD2, ABHD3, ABHD4, ABHD6, ABHD8, ABI1, ABLIM3, ABTB1, ABTB2, ABTB3, ACAA1,
ACADSB, ACADVL, ACER3, ACO1, ACO2, ACOT13, ACOT8, ACOX2, ACSF2, ACSL1, ACSL3, ACSL5, ACTR10, ACTR6, ACVR1C, ADAM15, ADAM19, ADAM9, ADD2, ADD3, ADIPOR1, ADPRM, ADRA1B, ADRB2, AFTPH,
AGPAT1, AGPAT4, AGTPBP1, AHCYL1, AHCYL2, AK1, AKAP6, AKAP8L, AKR1B1, AKR1B10, ALAD, ALAS1, ALDH2, ALDH3A2, ALDH4A1, ALDOC, ALKBH6, ALS2, AMN1, AMZ2, ANAPC11, ANGPTL4, ANKRA2, ANKRD13A, ANKRD42,
ANKRD49, ANO10, ANXA5, ANXA6, ANXA7, AP1B1, AP2A1, AP2A2, AP2S1, APLP2, APOBEC3A_B, AQP3, AREG, AREL1, ARF4, ARFIP1, ARFIP2, ARG2, ARHGAP26, ARHGAP44, ARHGAP9, ARHGDIB, ARID3B, ARL15, ARL3,
ARL6IP1, ARL6IP5, ARL8B, ARMCX3, ARMH4, ARPC2, ASAP3, ASB6, ASCC2, ASMTL, ATF3, ATF6, ATG101, ATG2A, ATG4A, ATG7, ATG9A, ATOSB, ATOX1, ATP10D, ATP13A2, ATP1A3, ATP1A4, ATP1B1, ATP23,
ATP2A3, ATP5F1C, ATP5MC3, ATP5MG, ATP5MJ, ATP6AP1, ATP6AP2, ATP6V0A1, ATP6V0D1, ATP6V0E1, ATP6V0E2, ATP6V1A, ATP6V1B2, ATP6V1D, ATP6V1E1, ATP6V1F, ATP6V1G1, ATP6V1H, ATP7A, AZGP1, AZIN2, BABAM1, BAD, BAIAP3, BAK1,
BAMBI, BBS12, BBS7, BBS9, BCAS3, BCAS4, BCL10, BCL6, BCO2, BIRC2, BIRC3, BLVRA, BLVRB, BLZF1, BMAL1, BMF, BORCS5, BORCS8, BSCL2, BSDC1, BTBD10, BTG1, BTN2A2, BUD31, C12orf60,
C12orf75, C19orf53, C1GALT1, C1orf116, C1orf210, C1orf87, C21orf58, C2CD2L, C2orf78, C6orf62, C6orf89, C9orf72, C9orf85, CA2, CAB39, CACNA1G, CALCOCO1, CALCOCO2, CALHM3, CALM1, CALR, CALU, CAMK2G, CANT1, CAP1,
CAPN5, CAPNS1, CAPSL, CARD19, CASP7, CASZ1, CCDC126, CCDC134, CCDC186, CCDC47, CCDC68, CCDC80, CCDC82, CCM2L, CCN2, CCNC, CCND3, CCNG2, CCNI, CCNYL1, CCS, CCSER2, CD40, CD47, CD68,
CD81, CD82, CD9, CDC34, CDC37, CDH15, CDIPT, CDKL5, CDKN1C, CDKN2B, CDKN2D, CDON, CDPF1, CDS2, CELA2B, CEND1, CERCAM, CERS6, CETN2, CFAP119, CFAP184, CFAP36, CFAP74, CGN, CHMP1B,
CHMP2A, CHMP4B, CHMP5, CHORDC1, CHRM4, CHST11, CHUK, CIAO2B, CIB1, CIMAP3, CISD1, CITED2, CKB, CKS2, CLBA1, CLCN3, CLCN6, CLEC16A, CLIC3, CLIC5, CLPTM1, CLSTN1, CLSTN3, CLTB, CLU,
CMC2, CMKLR2, CMTM6, CNGA1, CNOT8, CNRIP1, CNTN1, COBL, COG5, COL4A4, COL5A2, COPB1, COPB2, COQ10B, COTL1, COX6A1, COX6B1, COX6B2, COX7A2L, CPA5, CPEB4, CPM, CPNE4, CPT1A, CPT2,
CPTP, CRB3, CREB3L4, CREBL2, CREG1, CRIP2, CRIPT, CRYBA4, CRYBG2, CRYM, CSRP1, CSTB, CTIF, CTNNBIP1, CTSB, CTSD, CTSL, CTSV, CTTNBP2NL, CXADR, CXCR1, CXXC1, CYB5R1, CYB5R3, CYB5R4,
CYFIP2, CYLD, CYP2R1, CYRIA, CYSRT1, CYSTM1, CYTH1, CYTH3, CYTH4, DAAM1, DACH2, DACT3, DAD1, DAGLB, DAPK3, DBT, DCPH1, DCTN2, DCTN3, DDIT4L, DENND2C, DENND3, DENND4A, DEPDC7, DEPTOR,
DHDDS, DHX40, DIABLO, DIPK1A, DISP2, DKK1, DLGAP3, DLGAP4, DLL4, DLX4, DMAP1, DMPK, DNAH3, DNAI3, DNAI4, DNAJB11, DNAJC1, DNAL1, DNAL4, DNER, DNM3, DNTTIP1, DOCK4, DPCD, DPF3,
DPM1, DPYSL2, DRC10, DRC9, DSTN, DUSP14, DYNLT3, DYRK3, DZIP3, ECM1, EDEM2, EEIG2, EFCAB11, EFHB, EFHC1, EFNB2, EFR3B, EGFL7, EGLN3, EHHADH, EIF2B2, EIF3H, EIF4E3, EIF4EBP2, EIF5A2,
ELL2, ELMO2, ELOF1, ELOVL1, ELOVL3, ELP4, EMC3, EMC4, EMC7, ENPP1, ENPP4, ENPP5, ENTPD2, EOLA1, EOLA2, EPG5, EPHB3, EPHB6, EPHX1, EPPK1, EPS15, ERC2, ERG28, ERICH2, ERLEC1,
ERO1A, ERO1B, ERP44, ESAM, ESYT1, ESYT3, ETFBKMT, ETFDH, ETHE1, ETNK2, EVI5, EVI5L, EXOC1, EXOC8, EXT1, EXT2, EYA1, FA2H, FABP4, FAM107B, FAM114A1, FAM114A2, FAM117A, FAM131A, FAM171B,
FAM177A1, FAM219A, FAM220A, FAM229B, FAM8A1, FAM91A1, FANK1, FBH1, FBXL5, FBXO16, FBXO2, FBXO3, FBXO33, FBXO36, FBXO38, FBXO48, FBXO8, FDX1, FERRY3, FGD6, FGFR1OP2, FHIP1A, FKBP1A, FKBP1B, FKBP7,
FLAD1, FLCN, FLNA, FLNB, FLYWCH2, FN1, FOS, FRG1, FRMD6, FRY, FSCN1, FTH1, FTL, FUCA1, FYN, FZD4, FZR1, GAB2, GABARAPL1, GABARAPL2, GABRQ, GADD45A, GALK2, GAPDH, GARIN1B,
GATM, GCA, GCHFR, GCLC, GDAP1, GDAP2, GDE1, GDI1, GFM2, GFY, GGCX, GHITM, GINM1, GIPC1, GJA1, GK5, GKAP1, GLCE, GLIPR2, GLRX, GLYAT, GMPR, GMPR2, GNAI2, GNAL,
GNLY, GNS, GOLGA6C, GOLGA6D, GOLGA7, GOLGA7B, GOLM2, GPATCH11, GPN3, GPR107, GPR155, GPRC5A, GPS2, GRAMD1C, GRAMD2B, GRB2, GRK4, GRK5, GSKIP, GSTM2, GSTT2B, GTF2B, GTSF1, GUK1, GUSB,
GXYLT2, H1-0, HADHA, HADHB, HAL, HARBI1, HBA1, HBEGF, HCN2, HDAC11, HDAC3, HEATR5A, HEBP1, HECTD3, HELQ, HERC3, HES2, HEXB, HEYL, HIF1AN, HLA-A, HLA-B, HLA-C, HLA-DQB2, HLA-DRA,
HLA-E, HOMER2, HOXA1, HPCAL1, HPCAL4, HPS3, HPSE, HS1BP3, HSD17B12, HSD17B7, HSDL2, HSP90B1, HSPA12A, HSPA5, HSPB8, HYCC1, HYDIN, HYKK, IDH1, IDH3A, IDI1, IDS, IER2, IER5, IFI27L2,
IFI30, IFI6, IFIT1, IFT172, IFT20, IFT22, IFT25, IFT52, IFT56, IFT57, IFT70A, IFT80, IFT88, IFTAP, IGBP1, IGSF3, IGSF8, IL10RA, IL10RB, IL15, IL16, IL1RAP, IL31RA, IL34, ILDR1,
ILK, IMPA1, INPP4A, INPP5F, INPP5K, INVS, IPO13, IQCK, IQGAP2, IQUB, IRF6, ISCA2, ISG15, ITGA2, ITGA5, ITGAV, ITM2B, ITM2C, ITPR2, JAK1, JPT1, JUP, KALRN, KATNAL1, KBTBD3,
KCNH7, KCNK3, KCNN4, KCTD17, KCTD20, KCTD21, KDM1B, KHK, KIAA0040, KIAA0319, KIAA0513, KIAA1191, KIDINS220, KIF1B, KIF20B, KIF3A, KIF3C, KIFAP3, KLC3, KLF4, KLF7, KLF9, KLHDC10, KLHL5, KLHL7,
KMT5C, KREMEN1, KRT19, KRT78, KRT8, KRTAP11-1, L1CAM, LACC1, LACTB, LAMA4, LAMB3, LAMC2, LAMP2, LAMP3, LAMTOR3, LAPTM4A, LARGE1, LCMT1, LDHD, LDLR, LEPROT, LGALS1, LGALS3, LGMN, LGR4,
LIFR, LIN37, LIPG, LIPH, LMBR1L, LMBRD1, LMCD1, LMLN, LMNB2, LMNTD1, LMTK2, LPCAT2, LPCAT3, LRP10, LRP11, LRPAP1, LRRC20, LRRC23, LRRC28, LRRC49, LTA4H, LURAP1L, LYPD3, LYST, MACO1,
MAGT1, MAN1A1, MAN1A2, MAN1B1, MAN2B1, MAN2B2, MAOA, MAP1LC3B, MAP1LC3B2, MAP2K3, MAP3K3, MAPK10, MAPK8IP1, MAPK8IP3, MAPKAPK2, MAPRE2, MAPRE3, MARCHF2, MARCHF3, MATCAP2, MBOAT2, MC4R, MCOLN1, MEAK7, MED20,
MED31, MED8, MEGF9, MEIS3, MEP1A, METAP2, METTL23, MFGE8, MFSD1, MFSD11, MFSD12, MGAT4A, MGST3, MIA3, MICA, MICB, MICU1, MID2, MIGA1, MIMS2, MINDY3, MINPP1, MIPEP, MKNK1, MKNK2,
MLF1, MLF2, MLLT3, MMP1, MMP15, MMUT, MNAT1, MOAP1, MOB1B, MOCS2, MORN2, MOSPD1, MOSPD3, MOXD1, MPC2, MPP2, MPZL1, MPZL3, MRPL10, MRPL41, MRPL55, MRPS11, MRTFA, MSRB1, MSRB3,
MSX2, MTFR1L, MTM1, MTRF1L, MVP, MXD1, MXD4, MXI1, MYCBP, MYH14, MYL6, MYLIP, MYO1F, MYO6, MYORG, MYOT, NAGA, NAGK, NAP1L5, NAPSA, NAT8, NATD1, NBR1, NCALD, NCAM1,
NCOA4, NCOA7, NDFIP1, NDRG1, NDRG4, NDUFA12, NDUFA8, NDUFAF1, NECAP1, NECTIN2, NEDD4L, NEDD9, NEK1, NEO1, NES, NGFR, NHERF1, NIPAL3, NKAP, NKIRAS2, NME5, NME7, NMRK1, NOSIP, NOTCH2NLB,
NOVA2, NPC1, NPHP1, NPRL2, NPTN, NQO2, NRBF2, NRDC, NRGN, NRP1, NSMCE2, NTN4, NUCB1, NUCB2, NUDT19, NUDT22, NUDT6, NUMB, NUP62CL, NXPE3, OAF, OASL, OAT, OAZ2, OCIAD2,
ODF2L, ODR4, OMP, OPTN, OR51B2, OR51B4, OR51B5, ORC4, ORMDL2, ORMDL3, OS9, OSBPL6, OSBPL9, OSCP1, OSER1, OSGIN1, OST4, OSTF1, OSTM1, OTUB2, OXSM, P4HA2, PAG1, PAIP2, PAIP2B,
PALLD, PALM3, PAPPA, PAPSS2, PBX1, PBXIP1, PCMT1, PCSK5, PCSK7, PCYOX1, PCYT1A, PDE2A, PDE6D, PDK2, PDLIM1, PDLIM3, PDZD11, PDZD7, PEDS1, PELI1, PELI2, PELO, PERP, PEX11A, PEX13,
PEX16, PEX19, PFDN1, PFDN6, PGK1, PGM2L1, PGPEP1, PHF1, PHKB, PHKG2, PHOSPHO1, PI4K2A, PIERCE1, PIGF, PIGH, PIGK, PIGN, PIGS, PIK3C2B, PIK3C3, PIN4, PINK1, PIP4K2A, PIP4K2C, PITPNA,
PITRM1, PIWIL2, PJA2, PKM, PLA2G15, PLA2G4A, PLAAT3, PLAC1, PLBD2, PLCD1, PLCG2, PLCXD2, PLD3, PLEK2, PLEKHF2, PLEKHG6, PLEKHM1, PLK3, PLP1, PLPP1, PLPPR2, PLPPR4, PLRG1, PLS1, PLTP,
PLXNA3, PMAIP1, PMEL, PMEPA1, PML, PMM1, PNPLA2, PNPLA8, PNRC1, POLG2, POLH, POLK, POLR2J, POLR2K, POLR3GL, POPDC1, POPDC3, POTEF, PPHLN1, PPM1D, PPM1L, PPM1N, PPP1R10, PPP1R14C, PPP1R15A,
PPP1R16B, PPP1R2, PPP1R7, PPP2R3A, PPP2R5B, PPP3CA, PPP6C, PPY, PRADC1, PRAG1, PRDX1, PRDX2, PRDX5, PREX1, PRIM2, PRKAR2B, PRKCA, PRKCSH, PROC, PROCR, PRPF18, PRPH2, PRR15, PRSS23, PRSS3,
PSD3, PSENEN, PSMB1, PSMB3, PSMB6, PSMB7, PSMB8, PSMB9, PSMD10, PSMD2, PSMD4, PSMD6, PSMD8, PTCH1, PTEN, PTGES, PTGES2, PTGES3L, PTHLH, PTK2B, PTMS, PTPRH, PTPRN, PTRH1, PTTG1IP,
PXK, PXMP4, QSOX1, R3HCC1, RAB11A, RAB1A, RAB37, RAB3A, RAB3B, RAB3D, RAB3IP, RAB5B, RAB5C, RAB6B, RAB7A, RABAC1, RABGAP1L, RAC2, RADX, RAET1G, RALB, RALGPS2, RAMAC, RAMACL, RANBP6,
RAP1A, RARS1, RARS2, RASIP1, RASSF4, RASSF8, RB1CC1, RBBP6, RBKS, RCAN1, REEP6, RELCH, REPS2, RETSAT, RFPL4A, RGN, RGS9BP, RHBDD2, RHBG, RHCE, RHEB, RHEBL1, RHOC, RHOF, RHOU,
RIC1, RIC8A, RIMS3, RIOK3, RMC1, RMND5B, RND1, RNF10, RNF103, RNF11, RNF128, RNF144B, RNF167, RNF181, RNF182, RNF223, RNF24, RNFT2, ROGDI, RPL17-C18orf32, RPN2, RPS6KB2, RPS6KC1, RRAGA, RRAGC,
RRM2B, RSPH1, RSPRY1, RSU1, RTBDN, RTCA, RTF2, RTN2, RTN3, RTN4, RTN4IP1, RUNDC3B, S100A10, S100A11, SAMD4B, SAMD9, SAMHD1, SAP18, SAR1A, SAR1B, SARAF, SBDS, SCAP, SCGB1D1, SCML1,
SCN1B, SCN4A, SCN4B, SCN9A, SCPEP1, SDCBP, SDF2, SEC11C, SEC13, SEC14L2, SEC22B, SEC23A, SEC61B, SECISBP2L, SEL1L, SELENOK, SELENOM, SEMA3C, SEMA3F, SEMA6A, SEMA6C, SEPHS2, SEPTIN4, SEPTIN6, SERAC1,
SERINC1, SERINC3, SERPINB5, SERPINB9, SERPIND1, SERPINE2, SERPINI1, SESN1, SESN3, SFR1, SFTPA2, SGK1, SGMS1, SGPP1, SGTB, SH2D3C, SH3BGRL2, SH3BGRL3, SHC1, SHD, SHOC2, SIDT2, SIPA1, SIRAL1, SIRT2,
SIRT4, SKAP2, SKP1, SLC12A2, SLC12A4, SLC12A6, SLC16A11, SLC16A3, SLC16A4, SLC22A4, SLC25A20, SLC25A23, SLC25A4, SLC25A46, SLC25A51, SLC26A6, SLC2A12, SLC2A3, SLC30A3, SLC30A4, SLC31A1, SLC31A2, SLC35A2, SLC38A1, SLC38A12,
SLC38A3, SLC38A9, SLC39A9, SLC41A2, SLC45A1, SLC45A4, SLC46A3, SLC48A1, SLC49A4, SLC4A8, SLC6A12, SLC6A4, SLC7A8, SLC9A1, SLC9A7, SLC9D1, SLFN5, SLIT2, SLPI, SMAP2, SMIM1, SMIM10L2B, SMIM14, SMPD1, SMUG1,
SNAI3, SNAP23, SNAP29, SNAP47, SND1, SNF8, SNPH, SNTA1, SNX1, SNX2, SNX29, SOD1, SORBS1, SORT1, SOST, SP8, SPA17, SPAG1, SPAG9, SPATA17, SPATA6, SPATA7, SPCS1, SPICE1, SPNS1,
SPNS2, SPRTN, SPSB1, SPSB3, SPTSSB, SQOR, SQSTM1, SREBF1, SRFBP1, SRGAP2, SRGN, SRP54, SRXN1, SSBP2, ST3GAL5, STARD3, STARD3NL, STARD5, STAT1, STAT2, STAT3, STIM1, STIMATE, STK17A, STK24,
STMN2, STMN4, STN1, STON2, STRIP2, STUB1, STX11, STX12, STX7, STXBP1, STYXL1, SUCLG1, SULT1A3, SUN1, SUOX, SUPT4H1, SURF1, SUSD6, SWI5, SYAP1, SYNGR3, SYNJ1, SYP, SYS1, SYT5,
SYVN1, TAB3, TAC4, TAF13, TAGLN2, TALDO1, TANGO2, TARS2, TBC1D16, TBC1D17, TBC1D19, TBC1D23, TBC1D7, TBCCD1, TBPL1, TBXA2R, TC2N, TCAF2, TCEAL9, TCP11, TDRD7, TDRKH, TENM3, TENT5B, TEP1,
TEX11, TEX19, TEX2, TFAP2C, TFDP2, TGFBR3, THEMIS2, TINAGL1, TINCR, TINF2, TLCD2, TLCD4, TM7SF2, TM9SF2, TMBIM6, TMCC2, TMCO1, TMED2, TMEM107, TMEM120A, TMEM14A, TMEM151A, TMEM184B, TMEM184C, TMEM205,
TMEM230, TMEM25, TMEM38B, TMEM40, TMEM41B, TMEM45A, TMEM50A, TMEM50B, TMEM59, TMEM63B, TMEM63C, TMEM65, TMEM74, TMEM86A, TMEM92, TMF1, TMOD2, TMTC3, TNFAIP8, TNFAIP8L2-SCNM1, TNFRSF10B, TNFRSF11A, TNFSF9, TNNI3, TOM1L2,
TOR1AIP2, TOR1B, TOX4, TP53INP1, TP53RK, TPI1, TPM1, TPM2, TPM3, TPMT, TPRG1L, TPST1, TPST2, TRADD, TRAFD1, TRAPPC1, TRAPPC14, TRAPPC3, TRAPPC6B, TRIM21, TRIM3, TRIQK, TRMT1L, TSG101, TSNAX,
TSPAN13, TSPAN15, TSPAN33, TSPAN9, TSPYL1, TSPYL2, TSTD1, TTC1, TTC21A, TTC23, TTC9, TTC9C, TTLL7, TTR, TTYH1, TUBA1A, TUBA4A, TUBB2A, TUBB4A, TUBD1, TUFT1, TUSC2, TXNDC16, TXNDC17, UBA52,
UBB, UBE2A, UBE2L6, UBE3B, UBE4A, UBL3, UBL4A, UBL5, UBTD1, UBXN1, UCHL3, UCP2, UFD1, UGP2, ULBP2, ULBP3, ULK4, UNC119, UNC5B, UPP1, UROD, USB1, USP15, USP20, USP53,
USP8, VAMP1, VAMP3, VAMP7, VAT1, VAV3, VCF1, VDAC2, VGF, VIM, VIPAS39, VMP1, VPS11, VPS13C, VPS25, VPS26A, VPS29, VPS39, VPS41, VPS53, VRK3, VSIG2, VTA1, VWA5A, VWA5B2,
WASHC4, WASHC5, WBP1L, WDR11, WDR26, WDR44, WDR45, WDR47, WDR54, WDR7, WDTC1, WFS1, WIPI1, WIPI2, WNT9A, WRAP53, XPR1, YIF1B, YIPF1, YIPF3, YIPF4, YIPF5, YJU2B, YKT6, YPEL2,
YPEL5, ZBED6, ZC3H10, ZCCHC17, ZDHHC12, ZDHHC2, ZDHHC3, ZDHHC6, ZER1, ZFAND5, ZFP36, ZFYVE1, ZG16, ZKSCAN3, ZMAT2, ZMAT5, ZMIZ2, ZNF277, ZNF280A, ZNF365, ZNF366, ZNF385A, ZNF557, ZNF559, ZNF654,
ZNHIT1, ZNRD2, ZPLD1, ZSWIM8, ZYG11B

Down-regulated or lower (1857):
ENOX2, SYDE1, HOXA7, FBXL16, LMNB2, EMG1, GXYLT1, BLTP3A, VANGL1, EIF3J, MAP3K20, BANF1, FAM20C, SACK1B, LRP12, JMJD6, SLC25A3, ZNF384, MGME1, RHOBTB3, TTC27, MRPS35, TRPM2, MYO5C, SMG8,
PTMA, PSMG1, PITX1, ZBTB1, GTF2IRD1, COX7C, NLN, MEMO1, RTKN, ZBTB7A, IQSEC1, SENP3, DDX28, NUP210, AGPAT3, NTSR1, CFAP97, PPIL1, FMC1-LUC7L2, PRIMA1, ZBTB39, ELFN2, SLF2, DDX23, MANEAL,
TYW3, MND1, GRPEL1, ADGRA3, LRFN4, HOXB9, STT3A, DTD1, UBAP2, MRPL41, C11orf68, PELP1, PLAU, CKS1B, ILF3, ZC3H11A, UFC1, DDX17, SLC16A14, RNF135, MPDU1, RUFY1, CCNB2, CENPM, DDX18,
TLCD3A, CFDP1, HMGB3, HDAC7, VDAC1, STARD7, PROB1, GOLM1, MED24, RRP1B, AKAP8, TIAL1, POM121, RNF126, SH3BP4, CHCHD4, NIPAL2, ERRFI1, POLR2C, YWHAE, MTMR1, CHRAC1, GPAT2, ATXN7, GEMIN4,
MORF4L1, MEPCE, DLG5, PSMD13, WDR33, B4GALT5, HASPIN, TNRC18, DHODH, ZNF580, DHX33, KCNQ2, CRPPA, MAP4K4, SLC25A37, MTBP, MTA3, ITPA, ZBTB12, BARD1, TMEM87A, POLR3G, CDC42SE2, KPNA3, SLC71A2,
TAF4, KAT2A, ARID1B, PYM1, ZNF302, GJD3, NDUFS2, FUCA2, NDUFA6, SLC35B4, SNRPF, FAM3C, NUDT1, ANKRD40, FBXL3, TACR1, MCM4, FANCA, SIM2, TIFA, TXLNG, TCF7L1, TRIP6, CENPV, JMJD8
